CPC009 PC3 24H-BRD-K82580504-10.0
Homo sapiens, Enrichr library LINCS L1000 Chem Pert

Set type: genes differentially expressed after treatment with a drug or compound
Resource: https://clue.io/

Up-regulated or higher (6):
- ABI2 (abl interactor 2)
- ASB4 (ankyrin repeat and SOCS box containing 4)
- CASP1 (caspase 1)
- CRY2 (cryptochrome circadian regulator 2)
- ITCH (itchy E3 ubiquitin protein ligase)
- L1CAM (L1 cell adhesion molecule)

Down-regulated or lower (4):
- ANXA2P2 (annexin A2 pseudogene 2)
- BABAM2 (BRISC and BRCA1 A complex member 2)
- MTCL1 (microtubule crosslinking factor 1)
- ZNF83 (zinc finger protein 83)
